Gene list: CRCGN015_MCF10A.TP53.M_24H:E11
Species: Homo sapiens
Database: Harmonizome dataset Carcinogenome Chemical Perturbation Carcinogenicity Signatures
Description: 4,4'-methylene-bis(2-methyl?aniline) 33.66 um perturbation at 24 h in MCF10A.TP53.M (Carcinogenome)
Set type: small molecule perturbation
Association: gene-small molecule perturbation associations by differential expression of gene following small molecule perturbation
Measurement: gene expression by L1000 assay

Increased expression (30):
ST6GALNAC2, FGFR4, MCUR1, CNRIP1, ACAA1, SMARCD2, TBX2, GSTZ1, GNAI2, LETMD1, CENPE, SKIC8, MRPL19, CHEK2, EML3, PRAF2, FPGS, MPHOSPH9, PCCB, POLD4, BLVRA, ANXA5, SLC30A9, ACOT8, TRAPPC12,
NAA15, PDLIM2, SNX17, PYCR1, FKBP10

Decreased expression (31):
GRN, CD58, HACD3, ITGAE, CORO1A, P2RX5, CD320, NGRN, HTRA1, EZH2, MTERF3, SDC1, ANGPTL2, RAI14, NR0B2, PTPRZ1, POU2AF1, COTL1, DNAJB6, GDAP1, C1QL1, CDHR1, RCBTB2, CTSD, LRRK1,
MTRR, CEACAM8, TRHDE, PPWD1, TUBAL3, SMG9
